# CRCGN011_HEPG2_24H:A05

Organism: Homo sapiens
Source: Harmonizome dataset Carcinogenome Chemical Perturbation Carcinogenicity Signatures
Set type: small molecule perturbation
Association: gene-small molecule perturbation associations by differential expression of gene following small molecule perturbation
Measurement: gene expression by L1000 assay

DMSO perturbation at 24 h in HEPG2 (Carcinogenome)

Increased expression (124):
- UBQLN2 (ubiquilin 2)
- EZH2 (enhancer of zeste 2 polycomb repressive complex 2 subunit)
- PLS1 (plastin 1)
- RPP38 (ribonuclease P/MRP subunit p38)
- HERC6 (HECT and RLD domain containing E3 ubiquitin protein ligase family member 6)
- PPARG (peroxisome proliferator activated receptor gamma)
- SRC (SRC proto-oncogene, non-receptor tyrosine kinase)
- ABCC5 (ATP binding cassette subfamily C member 5)
- MAMLD1 (mastermind like domain containing 1)
- CHN1 (chimerin 1)
- NUDT9 (nudix hydrolase 9)
- ZDHHC6 (zDHHC palmitoyltransferase 6)
- SSBP2 (single stranded DNA binding protein 2)
- STIMATE (STIM activating enhancer)
- CTSL (cathepsin L)
- TLR4 (toll like receptor 4)
- CYCS (cytochrome c, somatic)
- PLEKHJ1 (pleckstrin homology domain containing J1)
- NENF (neudesin neurotrophic factor)
- NNT (nicotinamide nucleotide transhydrogenase)
- KDM5A (lysine demethylase 5A)
- ATP11B (ATPase phospholipid transporting 11B (putative))
- MAGEA6 (MAGE family member A6)
- CEBPZ (CCAAT enhancer binding protein zeta)
- EVL (Enah/Vasp-like)
- PCBD1 (pterin-4 alpha-carbinolamine dehydratase 1)
- CPSF4 (cleavage and polyadenylation specific factor 4)
- SERPINF1 (serpin family F member 1)
- AGL (amylo-alpha-1,6-glucosidase and 4-alpha-glucanotransferase)
- CCNF (cyclin F)
- NR0B2 (nuclear receptor subfamily 0 group B member 2)
- RPS6KA1 (ribosomal protein S6 kinase A1)
- MEST (mesoderm specific transcript)
- SACM1L (SAC1 like phosphatidylinositide phosphatase)
- IKZF1 (IKAROS family zinc finger 1)
- GFOD1 (Gfo/Idh/MocA-like oxidoreductase domain containing 1)
- AFG3L2 (AFG3 like matrix AAA peptidase subunit 2)
- FASTKD5 (FASTK mitochondrial RNA regulator 5)
- CCNG1 (cyclin G1)
- CCR7 (C-C motif chemokine receptor 7)
- CHMP6 (charged multivesicular body protein 6)
- PMM2 (phosphomannomutase 2)
- SERPINE1 (serpin family E member 1)
- PSKH1 (protein serine kinase H1)
- MAGEA10 (MAGE family member A10)
- NISCH (nischarin)
- ARHGEF40 (Rho guanine nucleotide exchange factor 40)
- ANKRA2 (ankyrin repeat family A member 2)
- BAD (BCL2 associated agonist of cell death)
- LOC128966586 (pepsin A-4-like)
- RAMP1 (receptor activity modifying protein 1)
- OVGP1 (oviductal glycoprotein 1)
- COLEC12 (collectin subfamily member 12)
- AQP5 (aquaporin 5)
- NFATC4 (nuclear factor of activated T cells 4)
- CCDC86 (coiled-coil domain containing 86)
- VAPA (VAMP associated protein A)
- JADE2 (jade family PHD finger 2)
- ITGAL (integrin subunit alpha L)
- RAP2C (RAP2C, member of RAS oncogene family)
- ANKRD17 (ankyrin repeat domain 17)
- GPR15 (G protein-coupled receptor 15)
- CATSPERB (catsper channel auxiliary subunit beta)
- GYG2 (glycogenin 2)
- RGN (regucalcin)
- XAF1 (XIAP associated factor 1)
- SIX6 (SIX homeobox 6)
- FLRT1 (fibronectin leucine rich transmembrane protein 1)
- CACNG1 (calcium voltage-gated channel auxiliary subunit gamma 1)
- SRPX (sushi repeat containing protein X-linked)
- CABP5 (calcium binding protein 5)
- CCNT1 (cyclin T1)
- PDE3B (phosphodiesterase 3B)
- SMCHD1 (structural maintenance of chromosomes flexible hinge domain containing 1)
- MFAP1 (microfibril associated protein 1)
- CLEC4M (C-type lectin domain family 4 member M)
- PIK3C2G (phosphatidylinositol-4-phosphate 3-kinase catalytic subunit type 2 gamma)
- AUH (AU RNA binding methylglutaconyl-CoA hydratase)
- KRT75 (keratin 75)
- ANKRD10 (ankyrin repeat domain 10)
- MTM1 (myotubularin 1)
- GCM1 (GCM transcription factor 1)
- GNRH1 (gonadotropin releasing hormone 1)
- ARHGEF6 (Rac/Cdc42 guanine nucleotide exchange factor 6)
- GLT8D2 (glycosyltransferase 8 domain containing 2)
- HSPA1L (heat shock protein family A (Hsp70) member 1 like)
- CASK (calcium/calmodulin dependent serine protein kinase)
- ZAP70 (zeta chain of T cell receptor associated protein kinase 70)
- CLPX (caseinolytic mitochondrial matrix peptidase chaperone subunit X)
- CIBAR1 (CBY1 interacting BAR domain containing 1)
- EEF2 (eukaryotic translation elongation factor 2)
- CRLF2 (cytokine receptor like factor 2)
- IKBKE (inhibitor of nuclear factor kappa B kinase subunit epsilon)
- IFI6 (interferon alpha inducible protein 6)
- DLL3 (delta like canonical Notch ligand 3)
- ELAVL1 (ELAV like RNA binding protein 1)
- ABT1 (activator of basal transcription 1)
- UQCRC2 (ubiquinol-cytochrome c reductase core protein 2)
- PSG2 (pregnancy specific beta-1-glycoprotein 2)
- PPP4R3B (protein phosphatase 4 regulatory subunit 3B)
- CHERP (calcium homeostasis endoplasmic reticulum protein)
- PACC1 (proton activated chloride channel 1)
- CASP3 (caspase 3)
- CREG1 (cellular repressor of E1A stimulated genes 1)
- ZFY (zinc finger protein Y-linked)
- PCDHB1 (protocadherin beta 1)
- ALDH1A2 (aldehyde dehydrogenase 1 family member A2)
- SCARB1 (scavenger receptor class B member 1)
- TGFBR2 (transforming growth factor beta receptor 2)
- RNF208 (ring finger protein 208)
- OR1G1 (olfactory receptor family 1 subfamily G member 1)
- MORC3 (MORC family CW-type zinc finger 3)
- ADIPOR2 (adiponectin receptor 2)
- NECAB3 (N-terminal EF-hand calcium binding protein 3)
- HLA-DRA (major histocompatibility complex, class II, DR alpha)
- PLEKHA4 (pleckstrin homology domain containing A4)
- ZCCHC2 (zinc finger CCHC-type containing 2)
- ACKR5 (atypical chemokine receptor 5)
- CLTC (clathrin heavy chain)
- ST6GALNAC2 (ST6 N-acetylgalactosaminide alpha-2,6-sialyltransferase 2)
- MAGED1 (MAGE family member D1)
- CEP41 (centrosomal protein 41)
- MXD3 (MAX dimerization protein 3)
- TMED10 (transmembrane p24 trafficking protein 10)

Decreased expression (78):
- CCNB2 (cyclin B2)
- GOLT1B (golgi transport 1B)
- POLR2I (RNA polymerase II subunit I)
- KDM3A (lysine demethylase 3A)
- SCAND1 (SCAN domain containing 1)
- TSEN2 (tRNA splicing endonuclease subunit 2)
- PPP2R5E (protein phosphatase 2 regulatory subunit B'epsilon)
- TRIB3 (tribbles pseudokinase 3)
- ZW10 (zw10 kinetochore protein)
- C2CD5 (C2 calcium dependent domain containing 5)
- LOC124907782 (dual specificity protein phosphatase 22)
- UGDH (UDP-glucose 6-dehydrogenase)
- MAP7 (microtubule associated protein 7)
- CHMP4B (charged multivesicular body protein 4B)
- ATP6V0B (ATPase H+ transporting V0 subunit b)
- TARBP1 (tRNA guanosine 2 -O-methyltransferase TARBP1)
- CNDP2 (carnosine dipeptidase 2)
- GRWD1 (glutamate rich WD repeat containing 1)
- TM9SF2 (transmembrane 9 superfamily member 2)
- MRPS2 (mitochondrial ribosomal protein S2)
- DECR1 (2,4-dienoyl-CoA reductase 1)
- RFC2 (replication factor C subunit 2)
- TM9SF3 (transmembrane 9 superfamily member 3)
- STN1 (STN1 subunit of CST complex)
- ACAA1 (acetyl-CoA acyltransferase 1)
- MTFR1 (mitochondrial fission regulator 1)
- SURF2 (surfeit 2)
- WASHC4 (WASH complex subunit 4)
- PPP2R3C (protein phosphatase 2 regulatory subunit B''gamma)
- PRCP (prolylcarboxypeptidase)
- TBCB (tubulin folding cofactor B)
- SQOR (sulfide quinone oxidoreductase)
- HIF1A (hypoxia inducible factor 1 subunit alpha)
- PARP6 (poly(ADP-ribose) polymerase family member 6)
- RPP25 (ribonuclease P/MRP subunit p25)
- SPINT2 (serine peptidase inhibitor, Kunitz type 2)
- CMAS (cytidine monophosphate N-acetylneuraminic acid synthetase)
- UPP1 (uridine phosphorylase 1)
- HSPA1A (heat shock protein family A (Hsp70) member 1A)
- YME1L1 (YME1 like 1 ATPase)
- TCEAL4 (transcription elongation factor A like 4)
- ZNF430 (zinc finger protein 430)
- MOK (MOK protein kinase)
- MSH5 (mutS homolog 5)
- FOS (Fos proto-oncogene, AP-1 transcription factor subunit)
- COXFA4L2 (cytochrome c oxidase hypoxia associated subunit FA4L2)
- ESM1 (endothelial cell specific molecule 1)
- APOLD1 (apolipoprotein L domain containing 1)
- SLC25A2 (solute carrier family 25 member 2)
- RBM34 (RNA binding motif protein 34)
- BAG6 (BAG cochaperone 6)
- ZNF611 (zinc finger protein 611)
- HACD3 (3-hydroxyacyl-CoA dehydratase 3)
- HSD17B11 (hydroxysteroid 17-beta dehydrogenase 11)
- MAPKAPK5 (MAPK activated protein kinase 5)
- TBPL1 (TATA-box binding protein like 1)
- PFKP (phosphofructokinase, platelet)
- ATP8B1 (ATPase phospholipid transporting 8B1)
- MAP2K5 (mitogen-activated protein kinase kinase 5)
- TM7SF3 (transmembrane 7 superfamily member 3)
- TUBGCP5 (tubulin gamma complex component 5)
- MFSD1 (major facilitator superfamily domain containing 1)
- CPNE3 (copine 3)
- BUD31 (BUD31 spliceosome associated protein)
- RNF13 (ring finger protein 13)
- DBNDD2 (dysbindin domain containing 2)
- DDIT4 (DNA damage inducible transcript 4)
- ITGB1BP1 (integrin subunit beta 1 binding protein 1)
- XPNPEP1 (X-prolyl aminopeptidase 1)
- HAUS2 (HAUS augmin like complex subunit 2)
- CDCP1 (CUB domain containing protein 1)
- TMBIM4 (transmembrane BAX inhibitor motif containing 4)
- NLK (nemo like kinase)
- RAB11FIP5 (RAB11 family interacting protein 5)
- FAIM (Fas apoptotic inhibitory molecule)
- EEF1E1 (eukaryotic translation elongation factor 1 epsilon 1)
- CCDC106 (coiled-coil domain containing 106)
- DIP2A (DIP2 acetate--CoA ligase A)
